# colchicine-1598

Organism: Homo sapiens
Source: Harmonizome dataset CMAP Signatures of Differentially Expressed Genes for Small Molecules
Set type: small molecule perturbation
Association: gene-small molecule associations by differential expression of gene following small molecule perturbation
Measurement: gene expression by microarray

Increased expression (99):
BLTP1, SIPA1L1, POLD4, AXL, RIT1, RETREG1, SAT1, YPEL5, DUSP4, SDC2, ATXN1, RIN3, ATP2B1, IFRD1, RHOB, NT5E, MALT1, PLEKHO1, JOSD1, NCOA3, IL1RN, NACA4P, NR4A1, GNG11, ARL4C,
THBS1, MAPKBP1, PNISR, NR4A2, MTRF1L, PPP1R16B, RIOK3, CAPN2, KCNN4, CCNG2, TPM4, NINJ1, OGFRL1, IER3, EPB41L3, SWAP70, CAST, GPR183, ARRB2, MICALL1, ADARB1, FTH1, PDLIM7, KLHL24, MAFF,
CD55, AKAP13, GIT1, FTH1P5, SMAD7, PDE4B, H2BC5, MARK4, ACVR1, PDE3B, GLIPR1, KYNU, ANXA2, ELF4, DSE, CYLD, KLF2, NR4A3, RAB8B, GAB2, BCL3, CTSB, CLDND1, CD86, IL10RA,
PLSCR1, ANKRD12, FAM13A, RAB31, STK38L, PHLDA1, DOCK4, KLF6, CD83, TANK, RP2, CD58, LITAF, ISG20, BTG1, NTAN1, FCGR2A, CCL20, SAP30L, RNF19B, JUN, DUSP8, SLC16A10, LPXN

Decreased expression (100):
ADGRA3 AHSA1 ANTKMT BRIX1 BYSL CAD CBR1 CCL2 CCL4 CD302 CDK4 CHST12 CLUH COA4 COA7 COQ8A CTH DDX10 DEAF1 DLEU1 DLEU2 EBNA1BP2 EIF2B3 EIF4EBP1 EMG1
ERLIN1 ESF1 FAM216A FAR2 FARSA FLT3 FPGT GADD45A GATD3 GEMIN6 GNL3 GOT1 GPD1L HSPE1 HSPH1 IMPACT KBTBD11 MAK16 MCM3AP-AS1 MMACHC MOSPD3 MRPL24 MRPS34 MRTO4 MYC
NAT10 NIP7 NOC2L NOC3L ODC1 ORM1 PDCD11 PES1 PFAS PHGDH PLAC8 PNO1 POLR2F POLR3K PPAT PRDM13 PRDX4 PRTN3 PSAT1 PTGER2 PTRH2 PUM3 PUS1 PUS7 RLIG1
RPP40 RRP1 RRS1 RUVBL1 S100A9 SEH1L SLC1A5 SLC39A14 SLIRP SPP1 SRM TAF4B TASOR2 TGFBRAP1 TRIB3 TRMT11 TTI2 TWNK UBE2NL UCK2 UNG URB2 WDR12 WDR3 WDR43
